Set: Dgcr8 KO mouse GSE58493 sample 2478
Species: Mus musculus
Database: Enrichr library Gene Perturbations from GEO
Study: GSE58493
Set type: genes differentially expressed after knockdown, knockout, mutation or overexpression of the named gene
Resource: http://www.ncbi.nlm.nih.gov/geo/

Up-regulated or higher (394):
1700091H14Rik, 6430706D22Rik, A330023F24Rik, Abca5, Dcc, Abhd2, Acaa2, Acat1, Acsl1, Adora1, Agr2, Ahcyl2, Akap6, Akt2, Aldh6a1, Alg14, Alpk2, Ankrd52, Anxa5, Apmap, Apobec2, Por, Arhgdia, Ark2c, Arl5b,
Arl6ip1, Armc1, Arpc5, Arpp19, Asns, Atp1a1, Atp1b1, Atp6v0e, Atp8a2, Atrnl1, B930036N10Rik, Bex3, Bltp2, Btbd35f5, Bub1b, C1ql1, C1ql3, Calb2, Capns1, Ccnd3, Ccng2, Cd63, Cd82, Cd8a, Cdkn1a,
Cep170b, Cfl2, Clu, Cmtr2, Cntn1, Copb1, Coq8b, Coxfa4, Cpm, Crim1, Crlf3, Ctsf, Cyb5r4, Dcaf10, Ddr1, Ddx3x, Ddx3y, Dgat2, Dhcr24, Dhcr7, Cit, Dhrs11, Dicer1, Dnajb9, Duxbl1,
E2f6, Ebpl, Ednrb, Eif4a3, Eno3, Nbl1, Ermp1, Esrrb, Fads1, Fads2, Fads3, Fam110a, Fam20b, Fam234a, Fem1b, Fkbp5, Fkbp9, Fnta, Foxred2, Frmpd1, Fscn1, Fzd3, Gabra2, Gabrr3, Galnt1,
Galnt7, Gamt, Gars1, Gfpt1, Gm10409, Gm10670, Gm20806, Gm20809, Gm20815, Gm20854, Gm3002, Gm3373, Gm3636, Gm5458, Gm5891, Gmcl1, GMCL1L, Gna11, Gnai3, Gnb4, Gng5, Golgb1, Golm2, Gpam, Gpat3,
Gpcpd1, Gpr146, Gpr158, Gpr15lg, Grik3, Gucy2f, H1f2, H3c4, Hadhb, Higd2a, Hmgcr, Hmgcs1, Hook3, Hsp90b1, Hspa13, Idh1, Imp3, Igf2r, Il1rap, Inhbb, Insig1, Iqgap1, Ireb2, Jam2, Jund,
Kcnab1, Kcnj14, Kif19a, Klf10, Klhl29, Lcor, Lhx1, Lifr, Lims1, Lmbr1l, Lncpint, Lonrf1, Lpcat3, Lrrc2, Lrrc41, Lsm14b, Maea, Magt1, Malat1, Man2a1, Map3k5, Mapk6, Mapre1, Marchf6, Mboat1,
Mcm4, Mcm7, Medag, Meg3, Mfsd12, Miga1, Mir101a, Mir124a-1, Mir124a-2, Mir124a-3, Mir15a, Mir16-1, Mir18, Mir181a-1, Mir181b-1, Mir182, Mir183, Mir19b-1, Mir22, Mir23b, Mir24-1, Mir27b, Mir296, Mir29a, Mir29b-1,
Mir29b-2, Mir29c, Mir301, Mir30a, Mir30b, Mir30c-2, Mir30d, Mir30e, Mir375, Mir384, Mir680-1, Mir7b, Mir92-1, Mir96, Mirlet7d, Mirlet7e, Mmd, Mogat1, Pfn2, Msmo1, Mtch1, Mthfd2, Mvp, Myo1e, Nanos1,
Nap1l5, Ndrg1, Nefh, Nell2, Npc2, Nr2e3, Nrn1l, Nrtn, Nsmce4a, Nup50, Nup62cl, Nus1, Nynrin, Onecut2, Or2y7, Oxct1, Pabpc1l2b, Padi2, Pank3, Parva, Pcolce, Pcsk2, Pcx, Pde3a, Pde6a,
Pde7b, Pdpr, Pgm2, Phf10, Phlda3, Phtf2, Pigm, Pip4k2c, Plaa, Plcd1, Plgrkt, Plxnb2, Ppm1k, Ppp6c, Pramel48, Pkd2, Prmt8, Psma3, Psmc2, Ptges, Pttg1ip, Pxmp4, Qars1, Rab11fip4, Ramp3,
Rap1b, Rap2c, Rbfox3, Rbm20, Rbpms2, Rcor2, Rhbdd1, Rhbdf2, Rimklb, Rlbp1, Rmnd5a, Rpl13a, Rps27l, Rps6ka2, Rras, Rs5-8s1, Rsph9, Rtl5, Satb1, Scamp3, Scgn, Scpep1, Selenbp1, Selenbp2, Sem1,
Serinc1, Serinc5, Serpinb6a, Setd7, Sez6l2, Sgcb, Skil, Slc12a2, Slc20a1, Slc24a5, Slc31a1, Slc33a1, Slc35a1, Slc39a10, Slc39a9, Slc5a5, Slc6a1, Slc7a1, Slc7a5, Slc7a8, Slc9a9, Smarcc1, Snhg11, Snord104, Snord115,
Snord116, Snord15b, Snord22, Snord33, Snord35b, Snx17, Snx9, Sparc, Spats2, Spcs3, Speer4d, Speer8-ps1, Spock2, Spty2d1, Sqle, Srebf2, Srp14, Srpra, Ssx2ip, St6galnac2, Stom, Stra6, Susd3, Suv39h1, Syt11,
Taf9b, Tbc1d30, Tbca, Tc2n, Tead1, Tgfbr1, Tlcd4, Tm9sf2, Tm9sf3, Tmbim1, Tmco1, Tmem26, Tmem97, Tmsb4x, Tmx4, Tnc, Tpcn1, Trp53inp1, Tspan13, Twsg1, Txlna, Txnip, Ubfd1, Uck2, Unc5a,
Vamp3, Vat1, Vaultrc5, Vcl, Vmn1r-ps79, Vmn1r143, Vmn1r149, Vmn1r155, Vmn1r158, Vmn1r246, Vmn1r93, Vmn2r42, Xk, Xpa, Yod1, Zdbf2, Zdhhc4, Zfp36l2, Zmat3

Down-regulated or lower (206):
Osbpl3 Krtap2-20 Rpp25 Raver2 Arid5b Gm4792 Tmem141 Pvr Ackr1 Tcea3 Gm10419 Ypel5 Mien1 Ccnjl Polr3e Fam78a Etv5 Strip2 Cyb5d2 Casp7 Tle3 Alms1 Tmem160 Snora23 Zfp418
Dusp4 Dnai4 Jam3 Maml2 Rgs20 Phxr4 Tmem208 Spred3 Arxes1 Arl8a Lcn2 Dusp23 Tet1 Jchain Nmnat1 Per2 Bzw2 Celf3 Gm6793 Fcamr Hexim2 En2 Crp Fam193a Adcy1
Cplx4 H2ac15 Map6 Osgep Pdzph1 Kcnd1 Ip6k2 B930095G15Rik Chac2 Dnah9 Tle1 Spata6 Dhdh A930018M24Rik Acyp1 Galnt13 Tmsb10 Farp1 Lynx1 Gabrg3 4930578G10Rik Ppm1n Dnal1 Rragb Trim17
Ppih Atat1 Slc60a1 Ccdc32 Fuca2 Cd59a Prdm9 Sfxn5 Pou2f1 Fdx2 Prxl2a Lrtm1 1700048O20Rik Dtd2 Asb13 Klhl18 Chrnb4 Ppm1j 4930447C04Rik Syne3 Tex28 Slc4a5 Cdcp3 Hipk2 Abhd14a
Cacng7 Plcz1 Bmp15 Trim13 Lrrc4 Stat5b Sprn Ovgp1 Fbxo27 Trim3 Nicn1 Adcy2 Tmem150a Magef1 Camk1g Kcnab2 Zfp946 Gem Rab27b Efcab12 Kcne2 Vegfb Wdr76 Sh2d5 Ppargc1a
Arhgdib Phyhd1 Gpr152 Zfp983 BC025920 Elmod1 4930522L14Rik Rgl3 H2ac10 Gsc2 Elfn2 Hspa12a Scarna13 Opn1mw Elk4 Rab37 Fabp7 HPVC-PS Utp3 Gm15348 Six6 F830001A07Rik Gpsm3 Ssbp4 Sphkap
Uprt Ccdc171 Hmgn5 Mcf2 Nt5c3b Pla2g5 Olfm1 Sall3 Ephx1 Gid4 Ankrd34a Fbxw21 Xkr7 Ttll1 Ankrd27 Lrit2 Kash5 Crat Alk Flt3l Ralyl Gatc Glb1l3 Slc8a3 Clca1
Vegfa Tafa3 Gzmm Shd Ggact Megf9 H2-Q6 Pstk Slc46a1 S100a1 Gdpd5 Rtbdn Cfp Loxl4 Tlcd5 Nceh1 Zfp628 Terc Ankrd33 Map3k8 Rabl2 Abraxas1 Gdpgp1 Gabrr2 Chic2
Rnft2 Gm10509 Ets2 Ccne2 Get1 Npl
